Set: CRCGN015_MCF10A_48H:I10
Species: Homo sapiens
Database: Harmonizome dataset Carcinogenome Chemical Perturbation Carcinogenicity Signatures
Description: aroclor 1260 95.81 um perturbation at 48 h in MCF10A (Carcinogenome)
Set type: small molecule perturbation
Association: gene-small molecule perturbation associations by differential expression of gene following small molecule perturbation
Measurement: gene expression by L1000 assay

Increased expression (12):
- WIF1 (Wnt inhibitory factor 1)
- GRWD1 (glutamate rich WD repeat containing 1)
- PLCB3 (phospholipase C beta 3)
- STK10 (serine/threonine kinase 10)
- USP7 (ubiquitin specific peptidase 7)
- SNX11 (sorting nexin 11)
- ZNF589 (zinc finger protein 589)
- NT5DC2 (5'-nucleotidase domain containing 2)
- PPARG (peroxisome proliferator activated receptor gamma)
- CCNB2 (cyclin B2)
- DUSP6 (dual specificity phosphatase 6)
- TPST1 (tyrosylprotein sulfotransferase 1)

Decreased expression (20):
MSMO1, S100A8, PLS1, PLK2, ELOVL6, SCYL3, RGS2, SLC2A6, TNFSF10, IGFBP7, P2RY6, MT2A, HMGCR, KIF13B, DDX60, OCLN, QSOX1, MAFF, MINDY1, COQ10B
